CRCGN013_HEPG2_24H:O13
Homo sapiens, Harmonizome dataset Carcinogenome Chemical Perturbation Carcinogenicity Signatures

dieldrin 40.6 um perturbation at 24 h in HEPG2 (Carcinogenome)

Set type: small molecule perturbation
Association: gene-small molecule perturbation associations by differential expression of gene following small molecule perturbation
Measurement: gene expression by L1000 assay

Increased expression (22):
CHN1 RRS1 CYCS STK10 LCN2 E2F2 P4HTM CDC45 SMARCD2 MYLK GATA3 PRR15L MOK CHMP6 EZH2 KIFBP INPP1 EIF4EBP1 CTSL BIRC2 GNA15 UTP18

Decreased expression (16):
GNAS CDC20 NFKBIA PLEKHJ1 LDHD PSMG1 PCNA HSD17B11 UBE3C EGF ST6GALNAC2 AURKB MAP4K4 PSMB10 HEBP1 RAI14
